Organism: Homo sapiens
Source: Harmonizome dataset NIBR DRUG-seq U2OS MoA Box Gene Expression Profiles
Set type: drug perturbation
Association: gene-drug perturbation associations by differential expression of gene following drug perturbation
Measurement: gene expression by RNA-seq

Increased expression (10):
LGALS3BP, TIMP1, NNMT, RPS9, GRN, MANBAL, RPLP2, CD151, THOC6, IL36B

Decreased expression (2):
JPT1, PSMD8

Gene list: CA-66-FY97_1uM
Dose=1uM, N-[4-chloro-2-[5-[6-fluoro-2-imino-3-(1H-indol-4-ylmethyl)benzimidazol-1-yl]pyridin-2-yl]phenyl]acetamide (Novartis, 54766360)
Link: https://pubchem.ncbi.nlm.nih.gov/compound/54766360
